Organism: Homo sapiens
Source: Harmonizome dataset Carcinogenome Chemical Perturbation Carcinogenicity Signatures
Set type: small molecule perturbation
Association: gene-small molecule perturbation associations by differential expression of gene following small molecule perturbation
Measurement: gene expression by L1000 assay

Increased expression (19):
- SUV39H1 (SUV39H1 histone lysine methyltransferase)
- UBQLN2 (ubiquilin 2)
- ABCC5 (ATP binding cassette subfamily C member 5)
- CBR3 (carbonyl reductase 3)
- MLLT11 (MLLT11 transcription factor 7 cofactor)
- CARMIL1 (capping protein regulator and myosin 1 linker 1)
- PRR15L (proline rich 15 like)
- SSBP2 (single stranded DNA binding protein 2)
- GNAI1 (G protein subunit alpha i1)
- GPER1 (G protein-coupled estrogen receptor 1)
- KIF5C (kinesin family member 5C)
- MAST2 (microtubule associated serine/threonine kinase 2)
- LCN2 (lipocalin 2)
- PARP2 (poly(ADP-ribose) polymerase 2)
- ADGRG1 (adhesion G protein-coupled receptor G1)
- TPD52L2 (TPD52 like 2)
- SNTB2 (syntrophin beta 2)
- PLTP (phospholipid transfer protein)
- GADD45A (growth arrest and DNA damage inducible alpha)

Decreased expression (38):
ENOPH1, RPN1, MAPK13, PLK1, PCNA, CNDP2, ADI1, ST6GALNAC2, FGFR4, EIF5, DHRS7, WASHC4, UBE3C, LRPAP1, OMG, AZGP1, RFX2, SLC38A12, GDF15, CCNB2, C5, CDCA3, UPK3A, MATN4, VDAC1,
TBX19, CYP2J2, POLR3B, ACAA1, NT5DC3, FAIM2, KDM3B, CYBC1, MORC4, IL36RN, PRPF4, DDX42, ELL2

Set: CRCGN011_HEPG2_24H:C16
maleic hydrazide 4.97 um perturbation at 24 h in HEPG2 (Carcinogenome)
